BRD-K64890080_BI-2536_MDAMB231_3_h_1.11_um
Homo sapiens, Harmonizome dataset LINCS L1000 CMAP Signatures of Differentially Expressed Genes for Small Molecules

Set type: small molecule perturbation
Association: gene-small molecule associations by differential expression of gene following small molecule perturbation
Measurement: gene expression by L1000 assay

Increased expression (43):
1060P11.3, ACKR3, AQP1, BTG2, CD34, CD93, CDKN1A, CEMIP2, CKB, COL3A1, COL6A1, DDX3Y, DNAJB1, DUSP2, EGR1, EGR3, EIF1AY, FOSB, GADD45B, GHR, HSPA6, IFITM1, IGFBP5, INSIG1, JUNB,
KDM5D, KLF4, LGMN, NR4A1, NR4A2, NT5E, OLFM1, PAPSS2, PLCB1, RGS2, RPS4Y1, SDC2, SFTPB, SYNE2, THBS2, TIMP3, TSPAN7, ZFP36

Decreased expression (47):
- ADRB2 (adrenoceptor beta 2)
- PIK3R1 (phosphoinositide-3-kinase regulatory subunit 1)
- EREG (epiregulin)
- OLFM4 (olfactomedin 4)
- F2RL1 (F2R like trypsin receptor 1)
- DKK1 (dickkopf Wnt signaling pathway inhibitor 1)
- EVI2B (ecotropic viral integration site 2B)
- EMP3 (epithelial membrane protein 3 (MAM blood group))
- MBP (myelin basic protein)
- S100A12 (S100 calcium binding protein A12)
- PFN2 (profilin 2)
- DACH1 (dachshund family transcription factor 1)
- KRT6B (keratin 6B)
- CPA3 (carboxypeptidase A3)
- HMGA2 (high mobility group AT-hook 2)
- ELANE (elastase, neutrophil expressed)
- WT1 (WT1 transcription factor)
- CLU (clusterin)
- S100A9 (S100 calcium binding protein A9)
- KRT5 (keratin 5)
- S100A8 (S100 calcium binding protein A8)
- EGFR (epidermal growth factor receptor)
- AQP3 (aquaporin 3 (Gill blood group))
- NRG1 (neuregulin 1)
- BMP4 (bone morphogenetic protein 4)
- ARL4C (ARF like GTPase 4C)
- PTX3 (pentraxin 3)
- RRS1 (regulator of ribosome synthesis 1)
- CTSG (cathepsin G)
- SCGB2A2 (secretoglobin family 2A member 2)
- SRI (sorcin)
- GTPBP8 (GTP binding protein 8)
- ERAP2 (endoplasmic reticulum aminopeptidase 2)
- PLAC8 (placenta associated 8)
- XIST (X inactive specific transcript)
- CRISP3 (cysteine rich secretory protein 3)
- SUV39H1 (SUV39H1 histone lysine methyltransferase)
- GATA3 (GATA binding protein 3)
- TPSAB1 (tryptase alpha/beta 1)
- NR3C1 (nuclear receptor subfamily 3 group C member 1)
- SOX9 (SRY-box transcription factor 9)
- HOPX (HOP homeobox)
- CXCL14 (C-X-C motif chemokine ligand 14)
- TACSTD2 (tumor associated calcium signal transducer 2)
- PLAT (plasminogen activator, tissue type)
- LTF (lactotransferrin)
- SPRY2 (sprouty RTK signaling antagonist 2)
